Organism: Homo sapiens
Source: Harmonizome dataset Tahoe Therapeutics Tahoe 100M Perturbation Atlas
Set type: drug perturbation
Association: gene-drug perturbation associations by differential expression of gene following drug perturbation
Measurement: gene expression by RNA-seq

Increased expression (100):
- TMSB4X (thymosin beta 4 X-linked)
- ERO1A (endoplasmic reticulum oxidoreductase 1 alpha)
- HSP90AB1 (heat shock protein 90 alpha family class B member 1)
- HSPA5 (heat shock protein family A (Hsp70) member 5)
- HSP90B1 (heat shock protein 90 beta family member 1)
- PTMA (prothymosin alpha)
- EEF1A1 (eukaryotic translation elongation factor 1 alpha 1)
- EIF4A2 (eukaryotic translation initiation factor 4A2)
- NAMPT (nicotinamide phosphoribosyltransferase)
- KDM3A (lysine demethylase 3A)
- PGK1 (phosphoglycerate kinase 1)
- ZNF292 (zinc finger protein 292)
- ECT2 (epithelial cell transforming 2)
- KMT2E (lysine methyltransferase 2E (inactive))
- RBPJ (recombination signal binding protein for immunoglobulin kappa J region)
- CAMTA1 (calmodulin binding transcription activator 1)
- PPP3CA (protein phosphatase 3 catalytic subunit alpha)
- ITGB1 (integrin subunit beta 1)
- MATR3 (matrin 3)
- NPM1 (nucleophosmin 1)
- GOLGA4 (golgin A4)
- GARS1 (glycyl-tRNA synthetase 1)
- BNIP3L (BCL2 interacting protein 3 like)
- OGA (O-GlcNAcase)
- ENO1 (enolase 1)
- PPP2R2A (protein phosphatase 2 regulatory subunit Balpha)
- SQSTM1 (sequestosome 1)
- UBR5 (ubiquitin protein ligase E3 component n-recognin 5)
- HSPA9 (heat shock protein family A (Hsp70) member 9)
- CNOT6L (CCR4-NOT transcription complex subunit 6 like)
- CRIM1 (cysteine rich transmembrane BMP regulator 1)
- HELZ (helicase with zinc finger)
- ABCA5 (ATP binding cassette subfamily A member 5)
- APP (amyloid beta precursor protein)
- TRA2A (transformer 2 alpha homolog)
- BTAF1 (B-TFIID TATA-box binding protein associated factor 1)
- DSCAM (DS cell adhesion molecule)
- AP2B1 (adaptor related protein complex 2 subunit beta 1)
- EPS8 (EGFR pathway substrate 8, signaling adaptor)
- GBE1 (1,4-alpha-glucan branching enzyme 1)
- MXI1 (MAX interactor 1, dimerization protein)
- UBA6 (ubiquitin like modifier activating enzyme 6)
- RSRC2 (arginine and serine rich coiled-coil 2)
- ROCK1 (Rho associated coiled-coil containing protein kinase 1)
- INSIG2 (insulin induced gene 2)
- CTNNB1 (catenin beta 1)
- EGLN1 (egl-9 family hypoxia inducible factor 1)
- KDM6A (lysine demethylase 6A)
- CANX (calnexin)
- USP3 (ubiquitin specific peptidase 3)
- RNF145 (ring finger protein 145)
- ZCCHC7 (zinc finger CCHC-type containing 7)
- GPCPD1 (glycerophosphocholine phosphodiesterase 1)
- CDC73 (cell division cycle 73)
- MARCHF6 (membrane associated ring-CH-type finger 6)
- ELP2 (elongator acetyltransferase complex subunit 2)
- TFG (trafficking from ER to golgi regulator)
- SLMAP (sarcolemma associated protein)
- GNPDA1 (glucosamine-6-phosphate deaminase 1)
- PRELID2 (PRELI domain containing 2)
- ADAM9 (ADAM metallopeptidase domain 9)
- FAT1 (FAT atypical cadherin 1)
- KMT2C (lysine methyltransferase 2C)
- RAD23B (RAD23 nucleotide excision repair protein B)
- CASC3 (CASC3 exon junction complex subunit)
- ASPH (aspartate beta-hydroxylase)
- TOP2B (DNA topoisomerase II beta)
- QKI (QKI, KH domain containing RNA binding)
- NDRG1 (N-myc downstream regulated 1)
- HILPDA (hypoxia inducible lipid droplet associated)
- SRP54 (signal recognition particle 54)
- HSP90AA1 (heat shock protein 90 alpha family class A member 1)
- AKAP9 (A-kinase anchoring protein 9)
- DDIT4 (DNA damage inducible transcript 4)
- ERRFI1 (ERBB receptor feedback inhibitor 1)
- COPB1 (coat protein complex I subunit beta 1)
- MYOF (myoferlin)
- RBM39 (RNA binding motif protein 39)
- ATP2C1 (ATPase secretory pathway Ca2+ transporting 1)
- NCKAP1 (NCK associated protein 1)
- SNX14 (sorting nexin 14)
- TXNIP (thioredoxin interacting protein)
- TOP1 (DNA topoisomerase I)
- INTS6 (integrator complex subunit 6)
- EZR (ezrin)
- TSC22D2 (TSC22 domain family member 2)
- WSB1 (WD repeat and SOCS box containing 1)
- PCBP2 (poly(rC) binding protein 2)
- YWHAE (tyrosine 3-monooxygenase/tryptophan 5-monooxygenase activation protein epsilon)
- RPL4 (ribosomal protein L4)
- ZBTB10 (zinc finger and BTB domain containing 10)
- PRRC2C (proline rich coiled-coil 2C)
- PFKFB4 (6-phosphofructo-2-kinase/fructose-2,6-biphosphatase 4)
- DNAJB11 (DnaJ heat shock protein family (Hsp40) member B11)
- WDR45B (WD repeat domain 45B)
- LCORL (ligand dependent nuclear receptor corepressor like)
- XPO1 (exportin 1)
- P4HA1 (prolyl 4-hydroxylase subunit alpha 1)
- RAB14 (RAB14, member RAS oncogene family)
- PPP1R15A (protein phosphatase 1 regulatory subunit 15A)

Decreased expression (100):
GAPDH, PKM, PDE4D, FOXP1, B3GALT1, RPS6, RBMS3, EGFR, IMMP2L, NFAT5, NBEA, TJP1, AHNAK, VCL, STAT1, SCD, BMP10, CCND1, TXNRD1, RPL35A, ZMYND8, HSPB1, SHC1, ENOX1, PTPRG,
FLNB, ZBTB20, POTEF, PFN1, EIF2AK2, RPL34, ADNP, MTHFD1L, ACTG1, CITED2, RPS8, GSE1, S100A4, GLI3, ALDH1A2, RIGI, DPYD, ZNF438, EXOC6B, GLI2, CYB5B, RPS23, RPS19, CPED1, OSMR,
RPL19, NPAS2, HDAC9, TTC28, PNPT1, NFE2L2, HEG1, IFI6, BPTF, MLIP, FHAD1, RPLP2, CUX1, PHF14, SP100, SMIM44, TACC2, PARP14, TAS2R14, EIF4G3, ARL4C, RPL31, RPL32, GCLM, LOC102724023,
PRDX2, ASTN2, DOCK3, S100A9, RPS14, RPLP1, TPT1, BICD1, RPL12, ARHGAP25, RPL8, LATS2, SEPTIN9, DOCK1, PABPC1, EEF1G, PPP1R9A, PRUNE2, TOB1, TRERF1, TMEM65, RPL23, RPS15, EBNA1BP2, MTAP

Set: Plicamycin_SNU-1
Plicamycin perturbation in SNU-1 cell line (Tahoe Therapeutics)
